ANISOMYCIN
Homo sapiens, PTMsigDB

Category: sites that change under a treatment, curated by PhosphoSitePlus

Proteins with sites that go up (14):
- JUN (Jun proto-oncogene, AP-1 transcription factor subunit): S63 up; PMID 12660819, 16434970, 15271996, 16099428, 21860413
- MDM2 (MDM2 proto-oncogene): S166 up; PMID 17107963, 15688025
- SRF (serum response factor): S103 up; PMID 12660819, 10318869
- KRT8 (keratin 8): S74 up; PMID 9211903, 11788583, 20724476
- MAPK1 (mitogen-activated protein kinase 1): Y187 up; PMID 17107963, 15271996
- CREB1 (cAMP responsive element binding protein 1): S133 up; PMID 12660819, 17429437
- RPS6KB1 (ribosomal protein S6 kinase B1): T412 up; PMID 15020250, 16099428
- EEF2K (eukaryotic elongation factor 2 kinase): S359 up; PMID 12171600, 11500363
- MAPK9 (mitogen-activated protein kinase 9): T183 up; Y185 up; PMID 12660819, 11062067, 18029441
- MAPK3 (mitogen-activated protein kinase 3): T202 up; Y204 up; PMID 12660819, 15271996, 17107963
- KRT20 (keratin 20): S13 up; PMID 16608857, 20724476
- MAPK14 (mitogen-activated protein kinase 14): T180 up; Y182 up; PMID 12660819, 10747897, 16434970, 12582162, 17438131, 16574378
- ATF1 (activating transcription factor 1): S63 up; PMID 12660819, 12414794
- IRS1 (insulin receptor substrate 1): S307 up; PMID 15199052, 16099428
